AC-67-ZF49_10uM
Homo sapiens, Harmonizome dataset NIBR DRUG-seq U2OS MoA Box Gene Expression Profiles

Dose=10uM, Mirtazapine, 5-HT3 Antagonists;5-HT2A Antagonists;alpha2-Adrenoceptor Antagonists targeting HTR2A (Novartis, 4205)

Link: https://pubchem.ncbi.nlm.nih.gov/compound/4205
Set type: drug perturbation
Association: gene-drug perturbation associations by differential expression of gene following drug perturbation
Measurement: gene expression by RNA-seq

Increased expression (1):
BLVRB
